Organism: Homo sapiens
Source: Enrichr library RummaGEO DrugPerturbations 2025
Set type: genes differentially expressed after treatment with a drug or compound
Resource: https://rummageo.com/

Up-regulated or higher (694):
OR51B4, BTBD8, TTC39A, CIB2, GSTM2, PLEKHA7, PRTG, WDPCP, ROBO2, HMGN3, SLC38A11, KRT18, FSTL5, SLCO1A2, CEP15, ZNF404, ARID3A, ARHGAP26, CREB3L2, SLC26A2, TFCP2L1, GPHN, PROSER2, ETV4, ZNF595,
TCEA3, TMSB15B, ADCY5, PYGO1, DCDC2, HOMER2, HEBP1, LONRF3, FRMPD3, ETNK2, WNT9A, IREB2, EPDR1, LGI2, FOXN3, USP18, MVB12B, KIRREL2, PLXND1, GOLM1, TMEM171, MAPKBP1, ZNF365, CAMKV, MAGEA9B,
SPINT1, F2RL1, DLG5, ENPEP, CT45A1, ECHDC2, CBR1, RFPL2, SMPD3, EPB41L5, HLA-DPA1, CDC42BPA, ZNF697, LGR4, DNAJB5, PECR, SLC22A15, CPNE2, ZNF841, SCML1, ZFHX3, VMP1, ZNF223, RGS11, IL26,
FKBP10, BCAS1, SV2B, IFT70B, GPNMB, SAR1B, BIN1, LAMC3, FAIM2, TBC1D4, RTP4, ADGRB3, JMY, SLC25A19, LEPROT, PDHX, SCN2A, CKMT1A, OAF, IFIT5, CACHD1, H3C7, SPIRE1, PATJ, ZNF165,
AQP7, ABCC5, HDGFL3, SEC61B, TRIM42, IL17RB, PRKCZ, OLFML2A, CDC42BPG, ZNF358, RAPGEF1, FSD1, SNCAIP, AP1S3, LDHD, PPP1R26, IFIH1, LATS2, CERS6, OOEP, OGDHL, ABCC8, SUOX, THNSL2, PPIC,
ERICH5, PKHD1, FNDC3A, BBX, ROBO3, ERVV-1, ANXA5, CASP1, PDGFRB, SLC44A5, CACNA2D3, PNMA1, CD52, TMEM178B, TUB, TG, GRAMD2B, CFAP299, TSPYL5, PDE9A, SIGMAR1, SOWAHA, SCAPER, LCN8, UTS2,
GAL3ST1, RUSC2, ACP6, PDIA5, MCHR1, TSHZ2, OVOL2, OXCT2, WHRN, MYO1D, PPP1R1B, CPA6, TFDP2, DCBLD1, SLC12A7, PTHLH, FECH, DZIP1, EXD2, ARHGAP18, NFKBIZ, ZNF626, ATAD1, SAMD9L, HEXA,
ZNF438, TRPM4, ZNF185, NLGN4Y, GRB14, EMID1, KIF21A, ERO1B, GLB1, ZNF367, PSORS1C1, PRSS21, BCL9, COL8A2, MB21D2, CHGB, SNX29, MOGAT1, UNC13D, CNNM1, VPS54, UGT2B7, PPIB, XTBD1, HLA-DRB1,
DUSP3, BAG3, CECR2, GATA4, LCMT1, PIKFYVE, KCNJ12, ZNF549, SCRT1, KCNMB3, BCL2A1, ZNF329, LAPTM4B, ATP6AP1, SIX1, ANOS1, TP53BP1, GFPT2, CSPG4, MAGED4B, TNRC6A, B4GALT1, IL1R2, PTPMT1, DHX34,
PSEN2, GOLGA6L10, UGP2, BDKRB2, SYNJ2, ELOVL3, FAM169A, NFIX, GUCA1ANB-GUCA1A, ASRGL1, AMOTL1, BCR, NHSL1, SHD, RPAP1, TIMD4, IGSF1, SH3PXD2A, PCGF2, KCNK9, NDRG2, FOXE1, ITGA3, SLC44A3, P2RY2,
NEDD4L, PCNX4, IL10RA, PER3, SLC22A4, ADCY9, AQP7B, FBLN1, ARID3B, HYKK, HOOK1, SCGB1D1, THPO, SLC29A1, SLC39A11, RASGEF1A, SPZ1, CLCA4, AQP3, SHFL, TBX2, ZAP70, DDAH1, LRP5, NEO1,
TSPAN15, UBB, UGT2B11, PODXL2, ZNF528, ZNF629, TSPYL4, RASL10B, PRODH, CARMIL1, SERPINH1, DST, IL13RA1, ABHD1, JPH4, CD8B, ZNF606, TCEAL6, ZIK1, CAMK4, TANC1, SHTN1, SOX5, MX1, DDX53,
TRIM52, COMMD4, NRBF2, RYR2, TMEM198, SLC22A5, TENT5A, C14orf132, WNT3, ENTREP2, RGPD2, ADGRE1, SPATA6, TCF7L2, FAH, ZNF57, EPB41L4B, EID1, PLGLB1, BOK, TCEAL9, CD24, ATP2B4, GDF6, RGPD1,
FSTL1, HSF5, MRTFB, FAM171B, LSR, RFFL, ID2, CDIP1, SPOCK2, PTPRR, CCL17, F11R, ZMAT2, CLIP4, SPOCK3, MMP1, MAFB, CASP4, NLRP2, APOL2, AKAP7, CHORDC1, EDC3, ZYG11A, DDX43,
ZC4H2, UBL7, GTSF1, PLAAT4, INPP5J, BMP7, TMPRSS13, TOP1MT, HEG1, CHRDL1, LTK, DOCK6, HLA-DQA1, NIPAL4, C12orf56, CAPN2, COMMD1, CD302, RIMKLA, RPS6KA2, IL15RA, ANO10, ZNRF3, HOXB9, HMOX1,
MINDY2, DPYSL4, GNA12, GZMM, GSPT2, FABP6, B4GALT6, HSFY1, PLAAT3, TXNRD3, PNMA2, SEPTIN8, ARHGEF11, PLCB2, FOXP1, FRK, CT45A10, ACE, HOXC13, NLRC5, GGT7, HLA-B, PCCA, SNAP23, ADAMTS6,
ACKR4, TTC28, NR5A2, SLC9C1, CRYL1, GALNT12, PTEN, ACCS, MAGED4, ZNF354C, LTBP3, MCF2L2, CX3CL1, FBP1, EPHB1, SIGLEC5, ZNF860, DOP1B, TRAM2, DMRT2, CT45A5, MKNK1, CRTC3, DRC11, SPINK5,
B3GNT2, PTPRT, NCOA1, TEAD4, HDHD3, SEC16B, RPIA, ZNF134, AK4, SEMA3G, VSX2, RCAN2, TCEAL4, PTPRU, LDLRAD2, P3H3, ARL10, ADGRL1, SP140L, KLF3, PHF20L1, NDUFAF1, TGFA, ADAM10, HOXC4,
FZD6, RBM43, H3-7, BCAS3, RIC3, ALDH1A2, FAM184A, HBE1, TFPI2, CARD16, PORCN, CISH, HEATR6, VCAN, CNTNAP1, WWC1, UBXN11, COX5A, HLA-C, SGCD, PTGFRN, DEMA1, NKX2-1, GRB2, SEC24A,
FOXF1, FAM50B, FCGRT, ZAN, CCDC73, PEX13, ESRP1, CYFIP1, POF1B, ARNT2, POGLUT2, BCL2L11, MAGEA6, NANOS3, PAPOLG, CLIC6, DCBLD2, MTARC2, CNOT6, OCRL, TMCO4, ZIC2, EFR3A, KBTBD11, FLVCR2,
TMPRSS4, PWWP2B, HTRA3, INKA2, ADGRG6, SMARCA1, LMTK2, FAM234B, LDHC, PNPLA5, MAGEA2, ATOH1, FMO3, FAM174B, CADM3, CD247, RPL26L1, UBE2L6, CSF1, MBOAT1, BLVRA, SMOX, ECEL1, HDX, PRELID2,
ACTN1, FAM117B, DAB2IP, ZNF222, ZNF234, NAV2, GRB7, ERBB3, TDRD10, PUS10, CYP26B1, LRP6, NKX2-5, ZNF391, MAP3K21, KCTD15, XCL1, SNRPN, PPP3CA, PCNX2, BEX2, CDHR1, C1orf115, EIF5A2, GALNT18,
NAP1L3, FAAH2, SLC7A3, CTNNA1, TBC1D8, CFAP263, GCA, BEND5, PRR36, CD8A, ZIC5, CD200R1, NFE2L3, GSTO2, PSMB9, GNPDA1, TSLP, CASZ1, ALDH3A1, CLCN5, IFT43, SEZ6L, HLA-DRA, PKN1, WNT7B,
PNMA3, MDH1, MYL9, SOCS3, ZNF304, ZKSCAN2, CA2, EIF4E3, NUDT16, COBLL1, MX2, LRRC61, PLXNA2, DNAJC6, VWDE, RAVER2, MED7, RPS6KA6, NT5DC1, KLF13, NRN1, PLAC1, RIPK4, CYB561, POMGNT2,
AIF1L, ATP12A, SSTR2, CNTLN, DYNC1I1, CKMT1B, HIPK2, RIN3, GIMAP2, STXBP6, KIF3A, ABHD17C, NRSN2, KIF26B, RAB31, IL12A, BEX3, CST3, ACKR3, SEC14L5, BIVM, SSX1, ZNF483, ETV6, ARFGEF3,
IRX5, NSMCE3, USP27X, ACSF2, CTSF, FAM228B, TP53TG3F, DZANK1, KRT17, HYCC2, VPS39, RTL8A, FXYD6-FXYD2, CRABP1, NDFIP1, TLCD4, PTPN20, CRACDL, NCALD, LRIG3, MYMX, HSPBAP1, PRRT4, PNMA6A, GFRA1,
NTN4, GABRA3, BCL2L10, ABLIM1, ATP9A, PPP1R10, ZNF77, LRATD2, SKIC8, OPTN, MID2, REL, CYLD, B2M, CREG1, BEX4, ELOVL4, SPINT2, CHRNB3, SPRY1, HLF, ST14, LY75-CD302, PCDHGA5, CCDC110,
SIPA1L2, SLC22A17, ISY1-RAB43, PLBD1, PDE4B, C2CD2, CRYM, RAB25, CCDC14, LONP1, HSFY2, ELL2, GSAP, LIPC, TMEM145, NCOA2, ZNF772, MBOAT2, MUC12

Down-regulated or lower (1372):
BORCS6 GNA13 GFOD1 PTK2B UBE2O PTPN6 ORC4 TRAPPC11 IL9R TRIM61 SMIM14 NAA38 SLC25A1 CCDC88A SLC35A1 LIMA1 MTA3 CFAP20DC ARMH2 POLR3GL COXFA4 NUDT11 MPLKIP TGFBR2 SMAD3
PBK EIF4EBP1 PPP3CC HSPBP1 NBPF4 EML6 RGS1 SRF LSM1 ITPR3 SLC5A1 NAPB GSR ZSWIM7 FGD6 TMEM200A AANAT WRAP53 PLEKHG1 RGS20 METTL9 RNF146 DDHD2 ADSS2 NEU3
WWC3 UXT TAX1BP3 GTF2E2 INKA1 CALHM2 MAFK RDH16 NR2F6 FGR ACAP2 WRN ANKRD33B MAP3K7 EMD LAMTOR5 TBC1D1 IDS ZC3H6 C16orf54 USP7 ESR2 SSBP3 KLF11 SYNE4
RNF170 SMAP2 PPP1CA C10orf71 GNB1 NCOA7 ARHGEF7 BDH1 MED12 CD68 PABPC4 ACSL4 CCDC93 NDUFAF7 CMTM6 PTPRE CAMK2D RPS6 RBM44 ALOX5AP AKAP11 METAP2 DCUN1D3 SOD2 FAHD2A
UBE2D3 TCAIM VEZT ASPH LRCH1 HSDL2 MTM1 PITRM1 DCTD CSRNP3 ABCA12 TPCN1 RAB11FIP1 TNFRSF10B PISD SNX22 BICD2 GRK6 METTL16 ELP3 PKP4 ABRAXAS1 STX8 RNF38 LDLRAD4
MRPL32 ATP11A CCM2 FAM216A DMXL1 SRSF11 SLC25A37 SACM1L RNASE1 MTMR12 KIF1C SGSM2 ASPG CAP1 OR2A12 CHLSN TAGLN2 COCH FDFT1 MICAL1 C1GALT1 POLG2 RNGTT GPALPP1 TRIM35
MRM3 WDR1 ELOA2 TSPAN14 IFNLR1 B3GNT7 FGFR1OP2 C1QL3 OFD1 RAB11FIP4 ZZEF1 TCF20 CUL1 EVL R3HCC1L ARRDC4 TESC LIMS1 RGS3 CNOT2 ZNF300 SLCO4A1 STMP1 FLII SCML2
TMEM156 ERFL METRNL TMED8 DNMT3L B3GALT2 KCNQ5 TESPA1 DENND1B CCDC152 HDDC2 RABGAP1L CNN1 ATP8A1 LSP1 GABPA PNKD KIN SENP3 LIX1L ZFAND5 TOR4A VNN2 PMS2 CTCFL
EXTL3 HYCC1 AICDA ATG9A EYA2 PRR33 CUX2 TOB2 AHNAK2 PRDX1 AGTPBP1 ARPP21 ELOF1 MIDEAS CHPT1 ARRB2 GLCCI1 MAPK14 HGSNAT RPS26 PLXNB2 FAM107B STOX1 ARHGEF18 ATE1
CSF2RB SCARB1 CARHSP1 NAA16 IRAG2 LGMN ADGRE5 HLTF PVRIG NELFB BLZF1 SLAMF1 TAB3 NEXN PBRM1 MARK3 ARHGEF37 ZNF114 TANGO2 ANKRD13A PCDHGB6 RNF112 TUBB3 WASHC4 FASTKD4
PIGL GLYATL1B GRAP ZDBF2 LRRTM4 RIPOR2 SLC25A27 PDGFD TBC1D14 ITGB2 FUCA2 VASP STK17A CS RSAD2 SLC2A3 OR4C6 TRAK1 CDKN2C PAFAH1B1 PEX6 GATD3 CD79A MMP12 GLYCTK
PRKACB UBE2M PSMB6 GTPBP6 RALA SNX13 KDM1B FAM167A TTC9 TMEM131 RPSA TMSB4X TACC1 UTRN OAS3 PTPN18 TOP2B USP22 PDZD8 PDPK1 CNTROB CD81 SSTR3 RNF227 CPNE5
CAPZB MFNG MAP3K8 FYCO1 TTR BRWD1 COL23A1 IL18 DDB1 CCDC69 RIMKLB RAB9A ASB1 ITPKB ZNF76 ROBO1 ZNF804A FAM50A BCL2 IRAK2 PPP6R3 SRC TTC19 CCDC25 PDZRN3
ADAM9 GPAT4 TADA3 FDX1 ATP2B1 POLR1A CXorf38 FIGNL1 ERLIN1 PSMG2 HECTD3 NLRP4 ZNF384 YWHAZ TIAM2 SFMBT1 TRO ZBTB10 FCRL1 RPL9 AGFG1 TPM2 PTK2 ANKRD37 MFF
TOX NRBP1 VDAC3 CHMP7 PALS2 DIP2C UGGT1 ENPP3 ZNRF2 PLPP5 RUNX2 RIPK1 ARHGAP9 TENT4A EMB YJEFN3 TTC13 TTL CCDC6 SLC25A5 SQOR CFAP45 RAP2B LRCH3 TAF4
CP HMCES AKR1A1 STAT5B ARPC1A PARN TMEM269 PDCD6IP TNIP2 ANKRD52 NBPF10 PTP4A2 UQCC3 FXR2 PCBP1 BAG4 USP12 MYCBP2 KCNMB3 YAF2 LSM4 PABPC1 H2AZ2 ZFAND4 YOD1
RNF4 LLGL1 CD72 PINX1 SNX3 ENTPD4 CCL3L1 HIPK3 SLAIN2 RAB14 PDHA1 KMT2C CD180 GTF2IRD2B MED12L PITPNA SELENOT TXNDC17 COA8 ROCK1 AMMECR1L IZUMO4 NSMF XPNPEP1 SLX4
SF1 NOXRED1 KCNN3 SMPDL3A SGK1 NDUFS1 PDE4A MED9 USPL1 PRPSAP2 WRAP73 NCBP3 AKT2 NLRC3 PPP1R3B HHEX C1orf162 EHBP1L1 DDX50 USP6NL SSBP2 ZNF717 ETS2 ATP5IF1 SETD5
MFHAS1 XYLT1 TIPARP BASP1 PEG10 TXNL1 MRPL30 BPNT1 CARD16 PAN3 DENND6B SETD3 MSANTD1 ARL6IP4 COPS3 SFTPA2 POTEF SYTL2 EIF3E ARHGAP15 ESYT2 PRRC2B MCUB LAPTM5 UBXN8
RSRC1 DNASE1 LPCAT1 SOAT2 RPL6 SSBP4 BRF2 MAPK1 MARF1 CFL2 C13orf46 ADARB1 DHX36 TUT4 ADORA2A SH3KBP1 IFI30 OR13A1 ELK4 ITPR1 BCL7B SHISAL2A NDUFAF3 KBTBD2 SH2B2
MCTP2 MARCHF1 TAF1D MRPS16 KAT6A STX2 PM20D1 RNASE12 CCDC144A DDX3Y HOOK3 TNFSF8 IPCEF1 EIF4B FFAR1 SLC35D1 PTPN23 VPS72 PPP2CB ZNG1E ZCCHC2 BLK BCAT1 BFSP2 MAP2K4
SLC25A11 MNT CSRNP1 TAOK1 ABCA1 NDUFAF6 GOLGA7 MSR1 UBE2V1 CLASRP TMBIM1 RUNX1 JAZF1 TSPAN6 ITGA4 ITPRIP ANK3 NAXD PIK3CG ESPNL AGER DMD ITGB8 NCKIPSD ANKFY1
MIOS NEIL2 TNKS CYP4V2 PHLPP1 HIPK1 IRGQ OGA DYRK3 LRRC25 UXS1 RTN4 GCHFR SLC25A21 CEP104 ANXA6 TMED4 GPC4 ARFGEF2 TRIM33 GDPD5 SMIM19 KCNAB3 DGKD LATS1
GNG2 MYO1E CRK CD22 PDK3 NPIPB12 ACAP1 QPCT ZDHHC11 EEPD1 TEX10 BCAR3 UBE2G2 TMEM44 XKR6 MPC2 CYP39A1 STAM2 INTS10 PTTG1IP NINJ2 CEBPZOS LONRF1 GET4 DNAJC10
RPL17-C18orf32 CDK13 MYO1G SKAP2 ROCK2 SMC3 CSRP1 SUN1 CLTA HMBOX1 PIK3AP1 UBE3C ZBTB18 ERI1 ITGB7 TMEM91 RHOQ MSRA RNPS1 TTI2 DUSP5 RBBP8 SLC15A4 MARCHF5 NSG1
DEAF1 CYRIA MECP2 RPS24 KATNAL1 ARHGDIB DEF8 KMO CBX6 ATF7 GBA3 HTR3A PLPP6 AP1S1 MRPL52 GPR82 CREB5 APPL1 ASAH1 P2RX5 BMP2K TLR10 MTPN LCK CCZ1B
TNFRSF10D TULP4 STIM1 CNOT7 RBBP7 CAB39L MICU3 QSOX2 PACS1 NME7 HMGN1 ZNF598 CD48 BLOC1S5 C2orf76 PRKD3 TLR1 SNX25 GNG7 CD38 TMEM11 RHOBTB2 RASA2 LGALS9 MRPL39
ING3 LMNB2 P2RY12 NFYA VPREB3 ACTR3 SERPINA9 MGMT ASIC3 ZNF318 NPFF HSPA12B WIPF1 VPS37A RNF175 P3H1 CAMK1 EMP3 MBNL1 CAPN7 NAXE NDUFA10 JAML RECK GNB2
ZBTB38 MYBBP1A GALNT15 MSS51 PCM1 C21orf91 PPM1F PEMT NSD3 VPREB1 ISG15 EBF1 ST3GAL3 ATP2C1 SLC43A2 TOMM34 TSPAN18 NDEL1 SMG6 DPM2 IRAK1BP1 NBPF15 RASSF2 VWA7 SLC9A1
MRPS25 RAP1GDS1 AP1M1 UBXN10 PRKCD GRK2 NT5C2 QTMAN DDHD1 STK40 UGCG EI24 LIAT1 POMK PXK MAP4K4 CAMTA1 BACH2 ITPRID2 PHLPP2 GPR18 RNF122 TNFSF13 CCNG2 FBXO30
UBE2J1 TMEM272 PFKL KIAA0232 CYTH1 PKIG TNFAIP8 AHR ECM1 ANKRD17 CPNE3 CCAR2 AP1S2 MRPS22 TMEM260 TRIM8 UBAP1L ARHGAP30 VMA22 PHF6 THBS3 RPL7 GID4 RWDD4 RANGRF
RBBP9 DVL2 USF2 KLF12 GPR65 PMEPA1 DTD1 CAPNS1 TERF2IP NCF1 EID3 FAM241A P2RX1 ACY3 MAK16 PPP1R3F MINK1 RASA3 LPXN TP53 ASH2L RBM15 NADK2 SLC5A10 PALD1
ACADVL FKBP14 MAP4K2 COX10 SEPTIN7 RPL26 FAM168A CDO1 FAABTP LRRC4 RHOG YKT6 P2RY8 TAF9B DCN LRRFIP1 TEX9 DRAM2 PLP2 BIRC2 SNX17 DCP1A CDV3 RAD52 TBC1D20
RABGEF1 MACC1 GRAPL CDK19 PPIA ZDHHC2 SMYD4 FLCN CARNMT1 PLPBP SIPA1 STX6 POLD2 BRI3BP MRPS31 FOXJ3 KLHL6 PFN1 CCDC167 C1QBP PCDHGC3 RABEP1 AGPAT5 INPP5D CCNI
PNOC DCAF6 MLYCD FTH1 LIAS ELAC2 CD53 FAM194C TRIM22 NPIPB3 LCORL ACRBP SDHA FMR1 NELFCD DOK3 PGAM4 GSTP1 SOAT1 NOL4 SETD7 CCNB1IP1 NEURL4 RRAS2 CC2D1B
TUBB4B ZFYVE21 EIF2A RASGEF1B NPIPA3 ZKSCAN7 IMP4 NIN HDAC2 MAST2 TPD52 RPL21 PTPRA IFT74 TGOLN2 SNX10 TFR2 MAP2K1 AFF2 LRRK2 CLUH REEP4 RCHY1 INPP5F NCOR2
PKN2 PPME1 RCSD1 PARP15 HAGHL FSD2 CCDC169 TMEM250 CD99 USP40 INPP5B NAMPT MAP3K9 AHRR NACA CD1E VWA2 SELPLG WASHC1 DRC10 ARPC2 CRTC2 NEK6 PACSIN2 EFNA5
CDK17 SCO1 TYR MAPK10 RPS6KA3 NFATC1 LSM14A KCNH8 KBTBD8 GPS2 SMPD2 PLEKHF2 MMAB SPATS2 RAB11FIP2 LMCD1 DCTN6 DNLZ TAC4 GSTM1 MYO9A CD82 STK38 CELF2 RAMACL
RAB2A AGO1 IGLL1 HDAC9 NR2C1 CYTIP FAM3C STAP1 IER2 RAC2 PCED1B LACC1 RCOR1 ITGB1BP2 SAT2 HOXA2 PDXDC1 CCDC28B TBX10 MTMR9 AK5 MSL3B STK38L GNG5 LMO2
SNX7 PCDHGC5 SLF2 FAM135A PER1 TMEM64 DENND10 TVP23B CHURC1 ORAI2 B3GLCT TTC3 HIF1A KLHL15 MDFIC MAPRE2 STX12 KLRK1 EMC6 PTPRC ZNF385B GNRH1 AGAP3 OSBPL3 TFEC
S100PBP TMEM102 RAP2C NIPSNAP3B EIF3H PAG1 TRAPPC1 CLCN6 TPT1 KDM6B PRPF8 CDK16 CYTH4 SCAF11 DNAJC15 EBF3 MYADM SLC25A42 TRAPPC2 FCHO1 GPR132 TOB1 TIMM22 SEPTIN11 RPL35A
FMNL3 CHD6 NADK CSTB MILR1 ERMN CTDNEP1 ANKRD46 NIPSNAP3A SCYL3 RBM6 RC3H1 AP2S1 SFT2D2 MBD6 SPINK1 SLC38A3 IDH1 ACADM MRPL48 GPC5 CACNG5 OTULIN WASF1 MICA
CHRNB1 PDS5B TIPE2 RHBDF2 NPIPB5 GAS7 ZNF316 MPRIP DNHD1 GLRX2 SCIMP PRSS37 OSTF1 KLC1 SH3GLB1 ANKH SFT2D1 TMEM109 UPP1 SPMIP7 CDC42EP3 DRG2 CHCHD2 CRHBP DFFB
SLC7A7 CAPN15 WDR81 LYPLAL1 NAA30 KLHL5 BTK PRKAB1 DRC3 TDRD1 PFKFB3 LRIG1 BICRAL HOXA1 DPP9 ZNF835 NAGK C8orf58 FOXO1 PPP1R2 GRK3 LYPD6B FCRLA GSTT1 ATP6V1B2
DOT1L TPCN2 GDI2 ADAM23 NOTUM SPTLC2 TMC8 TNFRSF10A SMG1 UBA3 RNF167 ERLIN2 BANK1 RAPGEF5 MRPS18C ARHGAP44 SNX27 RASL11A YWHAE PARP1 NUDT1 ATPAF2 POLR3D OLA1 HLA-DRB5
RUNX1T1 ST8SIA4 RASSF3 VAV2 ZBTB43 ARHGEF26 GPR137C RIC1 DLG1 ATP10D GCNT1 PIAS2 SPRED1 EMC9 CHIC1 NKTR USP2 PTBP2 HOMER3 SMYD3 OGDH ASB2 PRKAB2 MYL12A CD244
EIF5AL1 DTNBP1 SLC2A1 HMGB1 TAX1BP1 ITGAE KTN1 ANKRD34A RPS15A CYBB MPV17L ARHGEF33 SRR RASGRP1 KMT2D ACSL1 BIN3 ABHD18 MRPL44 APIP CRIP3 SERP1 FBXO7 ATP2A3 RERE
GNG3 S100A11 RNF19B DCAF10 ADRB2 KPNA4 COA1 L3HYPDH RBBP4 CEPT1 TOX4 ZMIZ2 PPP1R3D LOXL2 ALOX5 MYL12B INTS9 VIM LY86 MEF2A RNF144A CFAP97 IKBKB MALT1 IL40
PSMA2 PPP1R14B TRAF5 GARRE1 EYA3 NUGGC DBI ZNFX1 CPEB3 AP3S1 UNC13B FAM120C OSER1 SBF1 GZF1 VGLL4 CCL4L2 PPP6R1 RNF126 HVCN1 SCRN1 LPIN1 RPAIN B4GALT2 RAB8B
PIP4K2A EFHD2 SPON2 MEF2C LIMS2 PCDHGA12 PPP2R2A OGG1 GNAS BBS7 LETM2 PPP1R18 KIAA0930 MDM4 PLD4 IMPACT ZNG1A ICOSLG HEMGN CPEB2 PLEKHA2 ALKBH5 RNASET2 SACK1G ZNF22
CTNS TNIP1 ATAD2B PTPN4 RGS18 TBC1D9 SS18L1 LGALS1 MOB3A PRKX SIAE TMEM123 TPRN CLN8 SGMS1 NRARP PHC2 XPO7 FERMT3 MCU SLTM PCDHGA10 AKR7A2 LUC7L DOCK11
BMF ARL2 RPL35 PRORP CCDC78 SYNE1 AVL9 PITX1 TUBB6 RIBC2 SPCS3 CAMTA2 CCDC85A TBC1D12 ELMO1 TBC1D10C TSPAN13 MGAT5 ST8SIA5 RASAL3 TUBA1A FNTA SSU72 BZW2 CHODL
UCP2 LRRC1 ACBD5 PIGT THUMPD2 KCTD9 TLN1 NDUFB10 MPPED1 LY9 GABARAP FCRLB PLSCR3 SLC35F5 ATG4C DKK1 STRBP RGPD4 ANKS1B FRS2 PDLIM2 PELP1 BTNL9 KCNMB4 ATG4D
FYRD1 PKMYT1 PARD6G GPR52 ABR SUGP2 TMSB10 KHDRBS2 IRS1 CCDC88B SAP30 KLHDC10 PEA15 PLXNC1 LZTS1 STX7 VCL NPIPB13 USP30 VAV3 GYPC GNB3 TNFAIP8L2-SCNM1 PCK1 ZNF335
AHI1 SESTD1 RAB4A HIC1 KLK1 LYL1 MICU2 SIAH2 LNPEP SMURF1 TCEANC GLIPR1 NT5C3A BMPR1A ADA TXNDC5 DHX33 METTL26 SCAMP3 SELENOP RAB12 TOP3A

Gene set: GSE151612 0 V 8 PRACINOSTAT HUMAN
Study: GSE151612
